CPC006 A673 6H-BRD-K71726959-122.55
Homo sapiens, Enrichr library LINCS L1000 Chem Pert

Set type: genes differentially expressed after treatment with a drug or compound
Resource: https://clue.io/

Up-regulated or higher (85):
AAGAB, ACAA2, ACSF2, ACTL8, ADCK2, ADSL, AIMP2, AKR1C3, ALDH18A1, ANK1, APAF1, ASPH, B4GALT3, BNIP3L, BTBD7, BTN2A1, C6orf120, CASQ2, CBFA2T2, CCKAR, CCL5, CD3E, CD4, CDH9, CDK2AP1,
CDS2, CERS4, CHERP, CHRNB3, CLCN6, CLCNKB, CMTM6, CPNE6, CPOX, CRYGA, CYP2A6, DDR1, DDX60, DMP1, DMWD, E2F1, EHD1, EHMT1, FAM234B, G3BP2, GEMIN4, GNL3L, GYG2, HIF3A, ICAM1,
IL16, ITGB3, ITGBL1, JAK3, KAZN, KBTBD11, KHSRP, KIF22, KRT5, LAMB4, LMX1B, LRBA, LRP2, MARCKS, NPM1, NRG1, NUBP2, NUPR1, OLFML1, PODNL1, PPWD1, RAB3GAP1, RAB3GAP2, RHOV, RMC1,
RREB1, RTN3, SEC63, SMIM7, SNAP25, SPIDR, STX16, TBC1D9B, TIMELESS, XPO7

Down-regulated or lower (102):
ARHGAP35, B4GALT7, GPR31, GFPT1, CTTN, BRD3OS, BMP3, CCKAR, AGK, FGFR2, CASC3, DKK3, SOX11, MVB12B, ZNF586, MELK, CRBN, IGHM, ECEL1, PKLR, AASS, CAPRIN1, RBPJ, CUL9, TRAPPC3,
SEC22B, ZNF783, NPEPL1, DAXX, CNDP2, CCZ1, ZBTB3, DLAT, PPP1R17, BBX, PBX1, RPL18, HEMK1, ARPC2, SIKE1, NRIP3, SMYD3, PDIA5, RNH1, KLHL21, DDB2, RPAIN, SLC38A6, PLXNA1, REEP4,
BIRC3, BECN1, ERGIC3, ABCD3, SLC3A2, MYO10, NIT1, STAT5B, PRG4, ERC2-IT1, SSTR3, FFAR2, ANGPTL2, RREB1, IPO13, OXCT1, MYDGF, DNM3, CMKLR1, FOXG1, RGS10, SERPINB13, CDK10, RECK, PPIB,
ADAM11, XK, ABCC6, ABCC8, ATP2C1, FOXJ3, TSPAN3, ICAM3, EDNRB, HSPH1, ADRB3, ANKMY1, PMEPA1, RPA1, COPS8, ALOX5AP, PPP1R14B, ZNHIT2, EIF5, PSMA7, CCT8L2, EPHA3, ATXN7L1, NRF1, EML3,
ITGA5, CREBBP
